CPC019 VCAP 24H-BRD-K87387614-10.0
Homo sapiens, Enrichr library LINCS L1000 Chem Pert

Set type: genes differentially expressed after treatment with a drug or compound
Resource: https://clue.io/

Up-regulated or higher (38):
- CLOCK (clock circadian regulator)
- ADH5 (alcohol dehydrogenase 5 (class III), chi polypeptide)
- STX1A (syntaxin 1A)
- MVB12B (multivesicular body subunit 12B)
- TPI1 (triosephosphate isomerase 1)
- SYNGR3 (synaptogyrin 3)
- HBB (hemoglobin subunit beta)
- CRBN (cereblon)
- CNOT7 (CCR4-NOT transcription complex subunit 7)
- ESR1 (estrogen receptor 1)
- CCKAR (cholecystokinin A receptor)
- DOCK6 (dedicator of cytokinesis 6)
- CDHR1 (cadherin related family member 1)
- AKT1 (AKT serine/threonine kinase 1)
- C5 (complement C5)
- NPR2 (natriuretic peptide receptor 2)
- SMYD3 (SET and MYND domain containing 3)
- SNHG20 (small nucleolar RNA host gene 20)
- CRYGB (crystallin gamma B)
- CDKN2D (cyclin dependent kinase inhibitor 2D)
- ADD3 (adducin 3)
- HAX1 (HCLS1 associated protein X-1)
- APOE (apolipoprotein E)
- CEP72 (centrosomal protein 72)
- DBH (dopamine beta-hydroxylase)
- SLC25A13 (solute carrier family 25 member 13)
- CACNA1I (calcium voltage-gated channel subunit alpha1 I)
- AFTPH (aftiphilin)
- CTBP2 (C-terminal binding protein 2)
- ERLIN1 (ER lipid raft associated 1)
- PTPN21 (protein tyrosine phosphatase non-receptor type 21)
- DECR2 (2,4-dienoyl-CoA reductase 2)
- AKT3 (AKT serine/threonine kinase 3)
- IDS (iduronate 2-sulfatase)
- ALPK1 (alpha kinase 1)
- GRID2 (glutamate ionotropic receptor delta type subunit 2)
- CNKSR1 (connector enhancer of kinase suppressor of Ras 1)
- CRYGC (crystallin gamma C)

Down-regulated or lower (18):
BCL7A, CLSTN1, CNOT4, COPB2, DENND3, DLK2, DNAJC9, EED, ERBB3, ERC2-IT1, ETNK2, GIPC1, HLA-DRA, HS3ST1, NRIP1, PTK2, SESN1, SRC
